Set: CRCGN015_MCF10A_48H:E21
Species: Homo sapiens
Database: Harmonizome dataset Carcinogenome Chemical Perturbation Carcinogenicity Signatures
Description: n,n??=-diacetylbenzidine 11.36 um perturbation at 48 h in MCF10A (Carcinogenome)
Set type: small molecule perturbation
Association: gene-small molecule perturbation associations by differential expression of gene following small molecule perturbation
Measurement: gene expression by L1000 assay

Increased expression (10):
- DNAJB2 (DnaJ heat shock protein family (Hsp40) member B2)
- SMIM40 (small integral membrane protein 40)
- WIF1 (Wnt inhibitory factor 1)
- CHD1 (chromodomain helicase DNA binding protein 1)
- SAV1 (salvador family WW domain containing protein 1)
- COBL (cordon-bleu WH2 repeat protein)
- CCT6A (chaperonin containing TCP1 subunit 6A)
- ZW10 (zw10 kinetochore protein)
- METRN (meteorin, glial cell differentiation regulator)
- LSG1 (large 60S subunit nuclear export GTPase 1)

Decreased expression (116):
S100A8 TIMM9 TXNDC9 TEC ATG3 SSX5 BAG3 PCDHGA9 ACKR2 MMADHC SLC2A9 CHST10 VIM GPR173 NPFFR1 DCAF4 CAB39 PRAMEF12 KLHL35 TGFBRAP1 INSL6 DOK3 BCL2L10 WNT1 PRDM16
APIP RGSL1 ADPRH SCIN PTH2R FOXE3 CCNP KCNK7 OVOL3 ADORA2B OR10C1 LUZP4 GRIA4 LRRC3 TRPC7 GRTP1 HHIPL2 KCNC3 ANGPT4 AMELY RLBP1 P2RY4 CDHR1 TAC3 CATSPERG
AIG1 RGL4 ZXDC RSPH6A ACTN3 PAX7 CACNG2 CYP19A1 OR5I1 LMAN2L P2RX6 PAX9 SLC66A3 MC3R KCNAB3 CDK3 PRDM11 KIF26B FGF16 ALPK1 AMBN ATG10 KHDRBS2 CRLF2 ATXN7L1
IL36A TRPM8 CRYBA1 PSG7 DGKQ CRYBB3 ZBTB32 TTC22 LHX1 MTMR10 PYGO1 IL22RA1 PRAMEF26 SOAT2 GPR21 SLC6A7 FGF3 DRC4 SH3TC2 PDE11A ADAM20 PRRG2 ASIC4 ARR3 SHH
GAST POM121L2 RGS10 AVPR1B COLEC10 MSMO1 ALX4 NPY2R GPR31 SLC5A7 BMP10 CDX1 MRLN PRDM5 NLRP1 OR1D2
